BRD-K88742110_-666_MCF7_6.0_h_10.0_um
Homo sapiens, Harmonizome dataset LINCS L1000 CMAP Signatures of Differentially Expressed Genes for Small Molecules

Set type: small molecule perturbation
Association: gene-small molecule associations by differential expression of gene following small molecule perturbation
Measurement: gene expression by L1000 assay

Increased expression (68):
- 1060P11.3
- ABHD4 (abhydrolase domain containing 4, N-acyl phospholipase B)
- ALOX5 (arachidonate 5-lipoxygenase)
- ANXA2 (annexin A2)
- AP1S2 (adaptor related protein complex 1 subunit sigma 2)
- APPBP2 (amyloid beta precursor protein binding protein 2)
- ARG2 (arginase 2)
- CALML5 (calmodulin like 5)
- CAPN2 (calpain 2)
- CAST (calpastatin)
- CCR1 (C-C motif chemokine receptor 1)
- CCR2 (C-C motif chemokine receptor 2)
- CD163 (CD163 molecule)
- CD55 (CD55 molecule (Cromer blood group))
- CDK19 (cyclin dependent kinase 19)
- CDKN1A (cyclin dependent kinase inhibitor 1A)
- CHN1 (chimerin 1)
- CLEC7A (C-type lectin domain containing 7A)
- CLGN (calmegin)
- CSF1R (colony stimulating factor 1 receptor)
- DEFB1 (defensin beta 1)
- DEGS1 (delta 4-desaturase, sphingolipid 1)
- DLK1 (delta like non-canonical Notch ligand 1)
- DNAJB6 (DnaJ heat shock protein family (Hsp40) member B6)
- DOK5 (docking protein 5)
- DPYD (dihydropyrimidine dehydrogenase)
- DST (dystonin)
- EDNRB (endothelin receptor type B)
- EGFR (epidermal growth factor receptor)
- FGF2 (fibroblast growth factor 2)
- FOXG1 (forkhead box G1)
- FTH1 (ferritin heavy chain 1)
- HMOX1 (heme oxygenase 1)
- HOXD1 (homeobox D1)
- HSPA1A (heat shock protein family A (Hsp70) member 1A)
- HSPA6 (heat shock protein family A (Hsp70) member 6)
- IGFBP7 (insulin like growth factor binding protein 7)
- IL10RA (interleukin 10 receptor subunit alpha)
- INHBE (inhibin subunit beta E)
- ITGB7 (integrin subunit beta 7)
- ITM2C (integral membrane protein 2C)
- KHDC4 (KH domain containing 4, pre-mRNA splicing factor)
- LAPTM5 (lysosomal protein transmembrane 5)
- LOC100505650
- LY86 (lymphocyte antigen 86)
- MS4A6A (membrane spanning 4-domains A6A)
- MYBPC1 (myosin binding protein C1)
- N4BP2L1 (NEDD4 binding protein 2 like 1)
- NCF2 (neutrophil cytosolic factor 2)
- NEFL (neurofilament light chain)
- NEFM (neurofilament medium chain)
- PAPSS2 (3'-phosphoadenosine 5'-phosphosulfate synthase 2)
- PIR (pirin)
- PRKCA (protein kinase C alpha)
- PRUNE2 (prune homolog 2 with BCH domain)
- RNASE6 (ribonuclease A family member 6)
- RTN2 (reticulon 2)
- S100A4 (S100 calcium binding protein A4)
- SERPINA1 (serpin family A member 1)
- SPOCK1 (SPARC (osteonectin), cwcv and kazal like domains proteoglycan 1)
- SYT1 (synaptotagmin 1)
- TDO2 (tryptophan 2,3-dioxygenase)
- TGFBI (transforming growth factor beta induced)
- TPP1 (tripeptidyl peptidase 1)
- TRAF3IP3 (TRAF3 interacting protein 3)
- TTN (titin)
- UCP2 (uncoupling protein 2)
- ZBTB18 (zinc finger and BTB domain containing 18)

Decreased expression (72):
ACACB AGR2 ALDH1A3 AREG ASPN AZGP1 BAMBI CA12 CEACAM6 CHD7 COL5A2 COMP DDX21 DEPTOR EFNB2 ELF1 ELN ESR1 F3 FABP5 FNDC3B FST G0S2 GAS1 GPRC5A
GRWD1 GSTM3 HES1 ID1 ITGA6 ITGBL1 KAT6B KLF10 LAMA3 LAMB1 LTBP1 MAN1C1 MFAP5 MGP MINDY1 MXRA5 MYB MYC MYO1B NR4A2 NRN1 PLAGL1 PLIN1 PRKCD RAB11FIP1
RARRES1 REG1A RRAGD RRS1 SFRP4 SH3BP5 SLC25A14 SMAD3 SON SPRY1 SRSF7 STC2 SYBU SYNCRIP TCF4 THBS4 TIMP3 TIPARP TOB2 TSPAN13 TSPAN5 XBP1
